# estrogen (estradiol) + tamoxifen GSE26459 mcf7:41

Organism: Homo sapiens
Source: Enrichr library MCF7 Perturbations from GEO
Set type: genes differentially expressed in MCF7 cells after a perturbation
Resource: http://www.ncbi.nlm.nih.gov/geo/

Up-regulated or higher (356):
ACTN4, ACTR1B, ADRM1, AGPAT2, AKT1, ALYREF, AP2S1, APRT, ARMCX6, ARPC1B, ARPC2, ATIC, ATP5F1B, ATP5F1D, ATP5F1E, ATP5ME, ATP5MF, ATP5MG, ATP5MK, ATP5PB, ATP6AP1, ATP6V0E2, ATRAID, BAG3, BAMBI,
BASP1, BCAP31, BCAS3, BCL3, BEX3, BLTP2, BRI3BP, BRK1, C12orf57, CALM2, CAPZA1, CCT3, CCT7, CD24, CD63, CDIPT, CDK5RAP3, CEBPB, CERS2, CFL1, CHCHD2, CHMP1A, CIB1, CISD1, CITED4,
CKS1B, CMBL, COA8, COX4I1, COX5B, COX6B1, COX7A2, COX7C, COXFA4, CRABP2, CRIP2, CSK, CTHRC1, CXXC5, CYBA, CYP1A1, CYP1B1, DBI, DCAF6, DDIT4, DDOST, DDR1, DDX39B, DLST, DNASE2,
DYNC2I2, ECHS1, EEF1A2, EEF1D, EEIG1, EEIG2, EIF3CL, EIF5, ELOB, EMC6, ENO1, EPCAM, ERP29, ETFA, FASN, FAU, FBL, FBP1, FIS1, FKBP4, FN3KRP, FOXA1, GAPDH, GAS5, GATA3,
GET4, GGCT, GNAS, GPX4, GRINA, GTF2H3, H2AC19, H2AJ, H2AX, H2AZ1, HK1, HMGN1, HMGN2, HNRNPA2B1, HNRNPA3, HNRNPK, HSBP1, HSD17B10, HSP90AA1, ID3, IDH2, IER3, IFI30, IFITM2, IFITM3,
IRX3, ISG15, JUNB, JUND, KPNA2, KPNB1, KRT19, KRT8, LAPTM4A, LDOC1, LGALS3BP, LMCD1, LOC100289333, LSR, LYPD3, MAGED1, MAL2, MALAT1, MAN1B1-DT, MAPK3, MARCKSL1, MDK, METRN, MIF, MLPH,
MRFAP1, MRFAP1L1, MRPL14, MRPL41, MSRB2, MT-ATP6, MT-CO1, MT-CO2, MT-ND4, MT-ND6, MTCH1, MUC1, MYL12B, MYL6, MZT2A, NACA4P, NBPF10, NBPF11, NBPF14, NBPF15, NDUFA1, NDUFA13, NDUFAB1, NDUFB1, NDUFB10,
NDUFB2, NDUFB3, NDUFB9, NDUFS2, NDUFS3, NDUFS5, NDUFS6, NDUFV1, NEAT1, NELFB, NHERF1, NHP2, NME1, NME1-NME2, NME3, NOMO2, NOSIP, NPDC1, NQO1, NRBP1, NSUN5, NSUN5P2, NUTF2, OAZ1, OPHN1,
OS9, P4HB, PABPC4, PARK7, PCNA, PDE4C, PDIA6, PEBP1, PEDS1, PFDN4, PFDN5, PFN1, PGAM1, PGF, PILRB, PIM3, PIP4P1, PKM, PLK2, PNN, PODXL, POLR2H, POP7, PPP1CA, PPP4C,
PRC1, PRDX1, PRDX5, PRELID1, PRMT1, PRR11, PRR13, PSAP, PSMA7, PSMB1, PSMB6, PSMC4, PSMC6, PSMD3, PSMD4, PSRC1, PTMA, PTMAP5, QPRT, RAB13, RAB1B, RAD51C, RCC2, RHOB, RHOC,
RHOD, ROMO1, RPL11, RPL18AP3, RPL24, RPL28, RPL31, RPL34, RPL35A, RPL36, RPL36AL, RPL37, RPL41, RPL7, RPL9, RPLP0, RPN2, RPS17, RPS19, RPS2, RPS26, RPS28, RPS3, RPS6, RPS9,
RPSA, RTN3, S100A11, S100A16, SEC11A, SEC61B, SEC61G, SELENBP1, SELENOW, SEM1, SEMA4C, SEPHS2, SF3B5, SGCG, SH3BP5, SHISA5, SKP1, SLC25A1, SLC25A39, SLC25A5, SLC25A6, SLC35E2B, SLC50A1, SLC7A5, SLIRP,
SMA4, SNRNP25, SNRPB, SNRPD2, SOD1, SPATA20, SPDEF, SPPL2A, SRP14, SRSF9, SSNA1, SSR4, STARD10, STRA13, STUB1, SUB1, SUMO4, SYNGR2, TALDO1, TBCA, TBCB, TFPT, TK1, TMA7, TMC4,
TMED9, TMEM258, TMSB10, TOMM34, TOMM7, TPD52L1, TPI1, TRIM16, TRIM37, TRMT5, TSEN34, TSEN54, TSPAN13, TUBA1B, TUBA1C, TUBB, TUBB3, TUBB4B, UBE2C, UBE2S, UNG, UQCR10, UQCRC1, UQCRH, UQCRQ,
VAT1, WAC-AS1, WDR45B, ZNF580, ZNF665, ZNG1A

Down-regulated or lower (244):
GNPNAT1, NME7, RPL4, GABARAP, RPL10, PSMB4, H3P6, RPL21, AP1S1, DNAJC1, RPL17, TOB1, LOC100506201, RNASEK, PPP1CB, H2BC6, CHD1, NMD3, NME4, EIF4B, MYO1B, CST3, S100A10, RHOA, SET,
E2F6, HSPA1B, YWHAZ, TMEM64, EEF1A1, RPS4X, ACTB, CKMT1A, DANCR, TMSB4X, PAPSS1, FLNA, SLC44A2, TIMP3, RPS24, GNG5, DERL1, TMEM147, EPR1, RPL23, HSPA8, SEPTIN9, KIF5B, SCD, MPHOSPH10,
PHB1, SNRPC, RPL27, DNAJA1, SERINC5, RPS3A, TRIM25, ST7L, H3-3B, C6orf62, EIF4A1, RPL36A, SORT1, PRDX3, RPS21, SCRN1, MEST, PRELID3B, RPL5, NCSTN, EIF3E, ADIPOR1, TFF3, RXYLT1, NEK7,
RPL12, SMS, PSMA5, ERH, VDAC2, HDGF, TM7SF2, NAA20, M6PR, EEF1A1P9, FAM107B, COMT, TSC1, RPS13, STRAP, DDX5, RPS29, DHCR7, RPS16, ZDHHC12, RBM4, RPL13, WDR77, TMBIM6, H2BC8,
H2BC12, PABPC1, EIF5A, ATP5PD, USP10, GDI2, VCL, RPL35, RPS18, RPS14P3, PFN2, RPLP0P6, CTTN, HACD3, SYTL2, KRT18, UBE2T, TNFRSF12A, RPL6, MT-ND3, H2BC12L, RPS11, LOC100507328, NDUFB11, SMYD1,
BZW1, PCBP1, SQLE, RPL14, PSMD6, DCTPP1, UBA52, KDELR1, RPL30, GNB1, TMEM192, RTRAF, RPL32, SFN, TFF1, RPL7A, TCEAL3, BRD2, DYNC1LI1, RACK1, ZMYND11, BTF3, TMEM181, MGST1, PCBP2,
GSE1, SNHG29, HSPB1, ILF2, RPL29, TMEM97, INSIG1, RPL15, LOC100505497, HSP90AB1, TBC1D9, HSPA1A, MYH9, WWP1, YBX1, MRPS23, S100A14, CSTA, MT2A, S1PR3, DHX32, IDH1, NBPF20, SEC22B, RPL23A,
RPL37A, SLC39A6, EEF2, B2M, NAP1L1, EBP, TPBG, RPL26, BTG1, C19orf53, RPL38, H2BC7, APOD, SERINC3, TRIB3, MRPL3, SNHG6, RPS27, ACLY, PPIA, CMC2, HDGFL3, BRIP1, COX6C, AHCYL1,
BANF1, YWHAE, PPP2R1A, ANXA7, TMED10, RPL8, NPTN, DSG3, RPL13AP6, AP3S2, MCM2, ACTG1, HSPD1, KGD4, NRAS, EIF3H, CCT8, HIGD2A, FANCE, ALDOA, RPS23, RPL39, PIP4K2A, PSMA4, KARS1,
APH1A, HNRNPH1, ATP5F1C, ERGIC1, SNHG19, MRPL40, PABPC3, PNRC1, HNRNPA0, TMEM203, LOC100505937, APEX1, MREG, CDH3, RAB5C, HUWE1, EIF3I, UBC, MYADM

Study: GSE26459
